Organism: Homo sapiens
Source: Enrichr library LINCS L1000 Chem Pert Consensus Sigs
Set type: genes differentially expressed after treatment with a drug or compound
Resource: https://maayanlab.cloud/sigcom-lincs/#/Download

Up-regulated or higher (246):
FTO GOLPH3L GFAP FMO5 CENPX RARRES2 BPGM FEZ1 ZNF573 INSIG1 LOXL1 CLDN8 BTG2 UBR2 ARID5B HOXC6 CANT1 ISG20L2 ISG15 SYBU ID4 CHN1 GRAMD2B POLR2J2 RPS27L
EFEMP1 LTB ERBB4 CHPT1 RHOBTB3 TAF9B ETNPPL CD59 MT1G SULF1 PFDN5 NPDC1 TIPIN VAMP8 NELL2 ZNF586 AEBP1 CFD SFRP4 LEF1 PYCARD MXRA5 SLC24A3 MFAP5 SELENOP
CST6 NPIPB3 IFI6 CXCL8 TRIM22 PIP APOC1 TF CLP1 CSTA JPT1 HSP90AA1 COMP EIF1AY TFF3 ZFP36L2 DCAF6 UBL5 SMYD2 VSNL1 TXNIP STXBP2 ARHGEF6 TWIST1 DDX3Y
XYLT1 CNOT4 RPL10 CDC20 DSP PKM ZKSCAN1 CXADR ACTA2 GAS1 MT1E ANXA1 LRRN3 CDCA4 CPA3 CEBPA AZGP1 TGIF1 APOD BAALC TOB1 ZNF91 C3 MGST3 ADD3
TPSAB1 INHBA ENDOD1 DLL3 SELENBP1 SNAP25 NFAT5 HMGCS1 B4GAT1 CCN3 CYB5A SCUBE2 BRINP3 PRDX2 AP1S1 UAP1 XAF1 CIAO3 RAB11FIP1 RSRP1 NFATC3 AQP3 CSAD EIF4G1 PLP1
UNG KRT15 FCGBP MRTFB CCDC86 AK4 PMP2 ZNF551 ZNF44 ZNF665 ANKRD49 SLC1A3 KRT20 PGAM1 VEZF1 MT1X S100A9 SRSF10 IGFBP6 TOX3 IFITM1 SLC25A37 PTPRZ1 SCYL3 FST
CTNNA2 GTF2H3 S100A11 ZNF85 ZNF430 TNC SRSF5 SCGB2A2 METTL18 ADRB2 CTSK DHRS2 UGCG IFIT1 CHP1 NARF DCLRE1C TPSB2 PPFIBP1 PLEKHB1 HES1 TGFBR3 CEMIP PRPS1 KLF10
TPM4 HACD3 RORA LYPLA1 CNN3 SKP2 SPINK1 TENT5A KRT19 CXCL14 FOXG1 SORL1 PRDX4 RNF139 RPS4Y1 FASN IL17RB RBBP4 LTBP2 KRT7 C1RL PTER EIF4A3 SRSF1 TMEM106C
ABHD2 IRS2 SCRG1 LITAF NAT1 MAMLD1 ESR1 SEMA3C PON2 MT1M WASL ZNF652 FABP7 MSMO1 SCGB1D2 SDCBP ADH1B NME5 RAB14 CDC42SE1 SERPINF1 ZC3HAV1 TXNDC9 IL7R HPGD
SLC15A2 ITK NBPF10 MT1HL1 COL11A1 TCL1A LEPROT LGR5 CHEK1 NME4 AQP4 ADIRF NOTCH2NLA NUAK1 PAN2 REX1BD ENC1 CRLF3 CKS2 ALOX15B TSPAN13

Down-regulated or lower (247):
NID1, ACAT2, TSPYL5, POSTN, PTP4A3, ACTC1, KLK6, DYSF, PTPN3, LRRC17, ACP5, ASAP2, FMO1, RCOR1, SEMA3G, PLCG2, TRIB3, FNBP1, SIDT2, VPS26A, IDO1, TIE1, EMCN, CHST15, NPR1,
BMP6, NUCB1, PLAC8, PLAAT3, CRABP1, THBD, KANK1, LGALS2, FLT1, ENPEP, CDKN1A, GULP1, LMO2, ZIC1, PPP1R15A, RRBP1, EPS8, MET, CLTA, SLC3A1, SLCO3A1, G0S2, SPINK2, RRP12, PLCL1,
ACO2, GANAB, PDE2A, CDH5, PLXNA2, TIMM9, LYPD1, NNMT, RMND5A, ODC1, HPSE, S100P, CEBPD, IRF8, FOXF1, FGR, LDB3, TMEM176B, TM9SF3, PCP4, CBFA2T3, UPP1, ACP2, RAB40B, RGS5,
CSNK2A1, SAV1, FOSB, HLA-DOB, FKBP10, RTN1, PLOD1, PRNP, IGFBP2, ANXA10, EREG, TEX10, PDZK1, APOBEC3B, PLEKHA5, NID2, ARG2, CD40, CHAC1, RGS3, IGF2BP3, STC2, HNRNPH3, AGTR1, RPS6KA2,
VLDLR, PCK2, COL18A1, PODXL, ABCC4, CPVL, HSPA13, LY6E, KLF4, CD200, SNAI2, DKK1, MICALL1, KDR, STC1, NPC1, GBA3, PRSS3, SERPINE2, RRAS2, VNN1, MAP7, PLXNC1, VWF, STX1A,
REG1A, CAVIN2, SDC1, SHMT2, A2M, TM4SF1, ADGRL4, PLEK, ADGRF5, ALDH2, ALDOB, HYOU1, MSN, CTSW, GTF2H4, JAG1, COL1A2, HMOX1, IDH2, MAN2A1, ATP2A2, CCL4, ABCG1, GREB1, SULT1C2,
TGFB1, SST, FAM171A1, ATP2B1, MN1, PDE10A, CDH1, MDK, ABCB6, BTBD3, CXCL9, PTPRD, IFI16, RGS2, FXYD2, TFF1, ATP10D, TLE4, GSDME, HBB, F2RL1, VASH1, PLA1A, PLAT, CADM1,
SLC7A11, CLIC5, AP2A2, NRP1, TNS1, ALDH1A1, ENG, ADCY3, CDK18, CDC42BPB, GPX3, SLC7A5, IFI30, TNFRSF17, EXT1, RNF167, LDHB, SUPV3L1, CD38, GNAS, MGLL, SLC3A2, ARHGAP29, CA2, ERLIN1,
COTL1, CD93, SLC7A1, ICAM2, MTDH, MALL, TCF21, RAPGEF5, DNMBP, C1QA, EMILIN1, SEL1L3, ATP11B, SLC12A7, DDX10, CLDN10, ATP8A1, EPHA2, PAIP2B, GSTA1, HSP90B1, WWTR1, HSPA6, FRMD4B, CD300A,
KLK7, CASP10, CHST2, SLC7A9, FGL2, SMTN, COL6A3, COL4A5, GOT1, CKM, MTUS1, TSPAN8, DES, ITGA2B, PCCA, COL9A2, AREG, SLC7A7, SRGN, COL9A3, CTSL, CNIH1

Gene set: Piperacetazine
